Silenced gene: TRUB1
Species: Homo sapiens
Database: CM4AI KOLF21J CRISPRi Gene Perturbation Atlas, Harmonizome

Up-regulated genes (274):
H2BW2, C5orf46, CCDC27, CC2D1A, PSG6, ZNF593OS, GPR132, EIF3L, CCDC166, ECEL1, SYNE2, SMIM38, MOS, MNX1, QNG1, MINDY2, RIMBP2, ASB12, KLRK1, MYO1G, ACER1, MMP3, CYP4F12, LRRD1, CCNB3,
RHOXF2, MYH10, GDF9, OR10AG1, TMEM45B, SLC9C2, FXYD3, KIF12, MAGEA12, PTGER2, GMFG, GCOM1, GATA3, IFNE, TGM1, RSPH10B2, CBR3, OPRK1, SERTM1, HLA-DQB2, OGFOD2, TCTN3, ABCF1, DLX3, BHLHA9,
WNT11, SIGLECL1, SPEF1, PSORS1C2, NDRG1, SLC38A11, SLC38A12, RNF122, CCDC83, ZNF736, C1orf116, TMPPE, CLEC2D, CYP26B1, PMPCA, PAX5, RIPK3, TUT7, SPATS1, ZNF662, CHAT, OR14A16, RHOJ, TMEM218, NUTM2D,
ZNF732, GFI1B, INHBE, HNF4A, GOLGA8J, ANKS4B, UMODL1, KIAA1586, MATN2, FKBP1C, ATP6V1G2, LOC102723564, PCDHGB1, NSUN7, PNLIPRP2, RNF112, ODAPH, MITF, CLCN1, HSPA1L, GPR85, PRSS33, CDC20B, PADI1, GTSF1,
PLD5, FAM86B2, HDC, UBE2W, GNAT3, TMEM62, AMIGO1, MFAP5, ABR, PCDHGA7, FMO2, SLC28A1, PRR20G, ITGA8, NSUN4, KRT23, C3orf80, GK3, NLRP14, ANKK1, HES2, TPRN, GLUD2, ENTPD3, HLA-DPA1,
IL6, ACKR1, JARID2, ANKRD63, MYH8, ITGBL1, C7orf78, SIX2, MTARC1, CCDC190, SGIP1, CBY2, SPDYE6, C1orf87, RP2, SECTM1, KRT3, MAGEC3, TIA1, BEST3, NKX3-1, ALOX15, ACTL10, DERL2, AHRR,
FYB2, ACKR5, DEF8, SPACDR, DHRS3, IL15, NFAM1, TRIM23, C11orf96, AMER2, HSPG2, DLK1, ANKRD34C, VWA7, PRSS57, PPEF1, CLIC5, CFHR3, ATOSA, OGFOD1, CYP4B1, ANGPTL5, EPB42, SIRPG, PYCR1,
CYP27B1, SPDYC, NPY2R, EXOC3L4, ZNF503, UBIAD1, B4GALNT2, COL9A1, ADAMTS1, CLEC7A, C1orf141, SLITRK1, RD3, SLC22A25, EPOP, LOC122455340, EVPLL, C2CD4D, ZPLD1, S100B, TSPAN1, FMOD, DRC1, CA10, SPNS2,
ANO4, ANXA10, OR2A2, PASD1, PCDHGB5, CMPK2, LRTM2, TMEM217, FGF10, CTRC, GPRC5A, CHN2, RC3H2, PRDM13, METTL18, SPATA7, AJAP1, CLCA1, IFNK, FAM149A, UCMA, LANCL3, LAIR1, CACNA2D4, MB,
RILPL2, ERVFRD-1, ETV7, LIX1, EFCAB3, DIPK1C, DPRX, WDR27, PTPRQ, CDRT15L2, TMPRSS3, H3-4, STKLD1, OR1E2, BSND, GOLGA8T, TPPP2, APOBEC3H, DIRAS2, NKX6-2, PRRT1, NPAP1, ZCCHC3, PAX4, EBLN1,
HTR4, F13A1, TTC16, CALML5, CHAD, IL1A, SGCG, CGGBP1, ANGPTL6, BTN1A1, SDR42E1, ARHGEF15, ENPP6, CLCNKA, DOK7, IP6K3, BCO1, LOC114841035, ALMS1, NRN1, TNFSF13, OVCH1, HES7, PTH2
